Gene list: CRCGN010_HEPG2_24H:J01
Species: Homo sapiens
Database: Harmonizome dataset Carcinogenome Chemical Perturbation Carcinogenicity Signatures
Description: 2-methyl-2-[4-(1,2,3,4-tetrahydro-1-naphthalenyl)phenoxy]propanoic acid 21.26 um perturbation at 24 h in HEPG2 (Carcinogenome)
Set type: small molecule perturbation
Association: gene-small molecule perturbation associations by differential expression of gene following small molecule perturbation
Measurement: gene expression by L1000 assay

Increased expression (27):
ABCC5, PPARG, NMU, ABHD6, HMOX1, HSPA8, NUDT9, CIAO3, TATDN2, MEST, CHN1, ZNF589, KLHL9, MEF2C, CCNF, NOTCH1, KCNK1, SSBP2, GARRE1, CCL2, MAP7, MYLK, GFOD1, CARMIL1, DIPK1A,
PNKP, TOP2B

Decreased expression (17):
CCNB2, CNDP2, VAT1, TLR4, OXA1L, ZNF586, DNAJA3, NGRN, LDHD, NR2F6, ZDHHC6, TCFL5, SUPV3L1, EDEM1, DUSP6, COG7, CCDC86
